Organism: Homo sapiens
Source: Harmonizome dataset CMAP Signatures of Differentially Expressed Genes for Small Molecules
Set type: small molecule perturbation
Association: gene-small molecule associations by differential expression of gene following small molecule perturbation
Measurement: gene expression by microarray

Increased expression (99):
ATXN2L, PDE2A, ADAM11, CD53, POU6F1, ATP10B, PTBP3, RUNX1, ZNF391, RPS14, DDIT3, GP5, GGA3, LGALS14, CD79B, VASH1, DOCK10, WT1-AS, IFFO1, UST, MAP1B, CDH15, AKAP17A, SPACA9, SERHL2,
NF1, GAB1, C4BPA, AIF1, SLC35C1, ZNF821, EIF2AK3, BBC3, RNASE4, CXCR4, KCTD13, ADRA1A, PRKCA, NEB, PER1, FLJ42627, KLF4, CHAC1, PCYT1A, DBNDD1, SDF2L1, LIMD2, NSD2, ZNF165, KDM6B,
PREX2, LINC03124, DENND3, EPHA1, PRPH, ZFP36L1, DDIT4, PLXNB3, CA5B, SETX, IFT27, MOCS1, ADGRG1, DNAJB9, RB1, TGFA, MVD, FZR1, IRF5, ST3GAL2, CDK13, ASPHD1, TFEB, NPC1, HERPUD1,
EGFL7, EPS8L1, TPP1, ENOX1, RNF6, THOC5, B9D1, BMP7, PAX2, SLC7A11, CACYBP, HTR7, CRELD1, ATP2C2, ARHGEF16, PITX1, PVR, SMAD3, LRRFIP1, DEPP1, CCNG2, TBX1, MDM2, RAD51D

Decreased expression (98):
GTF2A1 PKD1L1-AS1 SCG2 H3C11 SLC9A3 SLC18A2 CELA2A KRT20 COLGALT2 SLC17A2 ABCG2 LRRK1 LOC257152 CERT1 CIDEB RASSF8 CISH CD79A GMPR CYSLTR1 PDE11A FBXL7 LIG4 HMOX1 KRT31
TMEM212 MC1R WDR62 CSRNP3 NPIPB3 OR1G1 QPCTL FOXN2 NDP VSIG10 HOXC10 ZNF76 RARS1 ATP1A3 TRMT9B PRB3 KIFC1 NEUROD1 IGKV3-20 ADAM23 CBLIF CRYGC SFTPA2 GNG3 FAM186A
LYPD3 ZNF480 MRM1 NABP1 NUP62CL OCA2 PMCHL1 STEAP4 ZNF37BP CAPN5 ZNF770 CHRDL1 ALG12 H4C3 VPS50 HSD17B8 LPAR4 RIBC2 IFT140 RNF126P1 RPRM DDX6 TXNIP SPTBN2 PDE6B
SH2D2A SNORA21 ITGA10 NCS1 FAM13C CGREF1 INKA2 MUC3A H1-3 CYP2J2 PDE6C GUCY1A2 RAPGEFL1 C1orf105 CD101 MRPL41 EYA4 SGK2 SCD5 GSTCD NME5 OLFM4 IDI2-AS1

Gene set: clofazimine-4682
